CPC002 VCAP 24H-sb 202190-10.0
Homo sapiens, Enrichr library LINCS L1000 Chem Pert

Set type: genes differentially expressed after treatment with a drug or compound
Resource: https://clue.io/

Up-regulated or higher (79):
- ABCC5 (ATP binding cassette subfamily C member 5)
- ABCC8 (ATP binding cassette subfamily C member 8)
- AKAP13 (A-kinase anchoring protein 13)
- AKR1C3 (aldo-keto reductase family 1 member C3)
- ALDOB (aldolase, fructose-bisphosphate B)
- ALG12 (ALG12 alpha-1,6-mannosyltransferase)
- ALPG (alkaline phosphatase, germ cell)
- AOX1 (aldehyde oxidase 1)
- APIP (APAF1 interacting protein)
- APOE (apolipoprotein E)
- ARHGAP28 (Rho GTPase activating protein 28)
- ARID4B (AT-rich interaction domain 4B)
- ATP2B3 (ATPase plasma membrane Ca2+ transporting 3)
- B9D2 (B9 domain containing 2)
- BATF (basic leucine zipper ATF-like transcription factor)
- BET1 (Bet1 golgi vesicular membrane trafficking protein)
- C11orf71 (chromosome 11 open reading frame 71)
- CA12 (carbonic anhydrase 12)
- CACYBP (calcyclin binding protein)
- CALU (calumenin)
- CAPN10 (calpain 10)
- CBFA2T2 (CBFA2/RUNX1 partner transcriptional co-repressor 2)
- CCDC59 (coiled-coil domain containing 59)
- CCL18 (C-C motif chemokine ligand 18)
- CCL5 (C-C motif chemokine ligand 5)
- CDK2 (cyclin dependent kinase 2)
- CEP104 (centrosomal protein 104)
- CEP57 (centrosomal protein 57)
- CHRDL1 (chordin like 1)
- CLCN7 (Cl-/H+ antiporter 7)
- CLPX (caseinolytic mitochondrial matrix peptidase chaperone subunit X)
- CRISP1 (cysteine rich secretory protein 1)
- CTAGE11P (CTAGE family member 11, pseudogene)
- DCUN1D4 (defective in cullin neddylation 1 domain containing 4)
- DICER1 (dicer 1, ribonuclease III)
- DLEC1 (DLEC1 cilia and flagella associated protein)
- DNAH9 (dynein axonemal heavy chain 9)
- DNAJC9 (DnaJ heat shock protein family (Hsp40) member C9)
- DPYSL4 (dihydropyrimidinase like 4)
- DSG2 (desmoglein 2)
- DTX2 (deltex E3 ubiquitin ligase 2)
- ELF5 (E74 like ETS transcription factor 5)
- ESD (esterase D)
- ESR1 (estrogen receptor 1)
- FBXO24 (F-box protein 24)
- FOXC2 (forkhead box C2)
- FZD9 (frizzled class receptor 9)
- GAPDH (glyceraldehyde-3-phosphate dehydrogenase)
- GNB5 (G protein subunit beta 5)
- ITIH4 (inter-alpha-trypsin inhibitor heavy chain 4)
- JMJD7 (jumonji domain containing 7)
- KIF22 (kinesin family member 22)
- MARK1 (microtubule affinity regulating kinase 1)
- MAU2 (MAU2 sister chromatid cohesion factor)
- MTMR2 (myotubularin related protein 2)
- NAXD (NAD(P)HX dehydratase)
- NFIL3 (nuclear factor, interleukin 3 regulated)
- NOTCH1 (notch receptor 1)
- NOX4 (NADPH oxidase 4)
- NRP1 (neuropilin 1)
- PRCP (prolylcarboxypeptidase)
- PTPN21 (protein tyrosine phosphatase non-receptor type 21)
- RBPJ (recombination signal binding protein for immunoglobulin kappa J region)
- RPAIN (RPA interacting protein)
- SASH3 (SAM and SH3 domain containing 3)
- SIGLEC7 (sialic acid binding Ig like lectin 7)
- SYDE1 (synapse defective Rho GTPase activating protein 1)
- TGFB2 (transforming growth factor beta 2)
- TIPARP (TCDD inducible poly(ADP-ribose) polymerase)
- VIPAS39 (VPS33B interacting protein, apical-basolateral polarity regulator, spe-39 homolog)
- WSB1 (WD repeat and SOCS box containing 1)
- XBP1 (X-box binding protein 1)
- ZNF821 (zinc finger protein 821)
- ZNF83 (zinc finger protein 83)
- ZSCAN18 (zinc finger and SCAN domain containing 18)
- ZSCAN2 (zinc finger and SCAN domain containing 2)
- ZWILCH (zwilch kinetochore protein)
- ZWINT (ZW10 interacting kinetochore protein)
- ZXDC (ZXD family zinc finger C)

Down-regulated or lower (51):
KCNN2 VAT1 POU4F3 DDB1 PDE4DIP NPRL3 PRAMEF12 LAMA4 CHRD TERF2IP GSK3A DDX5 AP1S2 KHDRBS2 C8A COL16A1 CEACAM3 COL11A1 PRAMEF11 PTMA IRS4 BAIAP3 ADRA2A AP1S1 DRD3
BCKDHB MRPL24 TRPM3 BRCA2 CCND3 KLHL35 TAF6 FGF14 NPAS2 MRPL19 ATG3 ATF4 RPL23AP7 KHDRBS1 ACRV1 GFER DLGAP1 ILK NR4A3 OGFRL1 ATP6V0A2 IFNA14 AGL NR4A2 ABCB6
YRDC
